Organism: Homo sapiens
Source: Harmonizome dataset Tahoe Therapeutics Tahoe 100M Perturbation Atlas
Set type: drug perturbation
Association: gene-drug perturbation associations by differential expression of gene following drug perturbation
Measurement: gene expression by RNA-seq

Increased expression (100):
NDRG1 STC1 KCNMA1 GBE1 MYH9 KLF7 FLNB LRRFIP1 RHOA MSN CXCL8 HSP90AB1 ATP2B4 TRIO EZR PLEC ESYT2 TIMP3 PLOD2 AHNAK GRB10 KLF6 AKAP12 YWHAQ CD109
FMNL2 RHOB YWHAZ NCAM1 SPAG9 MEF2A AFDN ABCA1 ATP13A3 PGK1 PPP1R15A HNRNPA2B1 SPTBN1 NRG1 IGFN1 UBR5 MAP4 NAV2 ABI1 IQGAP1 MAP1B ADAMTS6 ZEB2 TPM3 UBA6
HIPK2 ITPRID2 OXSR1 KLC1 CDKN2A MT2A OGA RTN4 PLAUR GPCPD1 GPRC5A ANXA1 ACTN4 LMNA NIBAN2 HMGB2 GYS1 AMPD3 CTNNA1 DENND5A ANLN SNX9 XPO1 RAB8B SDC4
TNIP1 CALM2 NPEPPS OSBPL3 BNIP3L USP3 CLIP4 E2F7 DCAF6 NGLY1 MBOAT2 EHBP1L1 HOOK2 MYO10 PDCD6IP DIAPH1 OGT NCKAP1 SYNCRIP FBN1 RASA2 FLNA ASAP2 PRRC2C RAB6A

Decreased expression (100):
- FRMD4A (FERM domain containing 4A)
- HLA-B (major histocompatibility complex, class I, B)
- COL1A2 (collagen type I alpha 2 chain)
- B2M (beta-2-microglobulin)
- GAPDH (glyceraldehyde-3-phosphate dehydrogenase)
- SPARC (secreted protein acidic and cysteine rich)
- ASPH (aspartate beta-hydroxylase)
- NRP1 (neuropilin 1)
- CDH13 (cadherin 13)
- COL1A1 (collagen type I alpha 1 chain)
- FN1 (fibronectin 1)
- TPM1 (tropomyosin 1)
- HPCAL1 (hippocalcin like 1)
- TMEM178B (transmembrane protein 178B)
- AGAP1 (ArfGAP with GTPase domain, ankyrin repeat and PH domain 1)
- NPAS2 (neuronal PAS domain protein 2)
- IGFBP3 (insulin like growth factor binding protein 3)
- SP100 (SP100 nuclear body protein)
- IFI6 (interferon alpha inducible protein 6)
- STAT1 (signal transducer and activator of transcription 1)
- EGR1 (early growth response 1)
- IQCJ-SCHIP1 (IQCJ-SCHIP1 readthrough)
- PDE4D (phosphodiesterase 4D)
- PARP14 (poly(ADP-ribose) polymerase family member 14)
- EXT1 (exostosin glycosyltransferase 1)
- FTL (ferritin light chain)
- GLIS3 (GLIS family zinc finger 3)
- EML5 (EMAP like 5)
- FAM20C (FAM20C golgi associated secretory pathway kinase)
- EIF2AK2 (eukaryotic translation initiation factor 2 alpha kinase 2)
- IFIH1 (interferon induced with helicase C domain 1)
- VCL (vinculin)
- HLA-A (major histocompatibility complex, class I, A)
- MAGI2 (membrane associated guanylate kinase, WW and PDZ domain containing 2)
- ZBTB38 (zinc finger and BTB domain containing 38)
- ITPR1 (inositol 1,4,5-trisphosphate receptor type 1)
- POTEF (POTE ankyrin domain family member F)
- TENT5A (terminal nucleotidyltransferase 5A)
- RAB7A (RAB7A, member RAS oncogene family)
- TPM4 (tropomyosin 4)
- HMGA2 (high mobility group AT-hook 2)
- TFPI2 (tissue factor pathway inhibitor 2)
- IFI44L (interferon induced protein 44 like)
- ZSWIM6 (zinc finger SWIM-type containing 6)
- TNNC1 (troponin C1, slow skeletal and cardiac type)
- ZBTB20 (zinc finger and BTB domain containing 20)
- HLA-C (major histocompatibility complex, class I, C)
- COL6A1 (collagen type VI alpha 1 chain)
- PITPNC1 (phosphatidylinositol transfer protein cytoplasmic 1)
- VIM (vimentin)
- RIGI (RNA sensor RIG-I)
- PTPRG (protein tyrosine phosphatase receptor type G)
- PLSCR1 (phospholipid scramblase 1)
- FHIT (fragile histidine triad diadenosine triphosphatase)
- ITGA1 (integrin subunit alpha 1)
- CD44 (CD44 molecule (IN blood group))
- ANKRD28 (ankyrin repeat domain 28)
- NAV1 (neuron navigator 1)
- HERC4 (HECT and RLD domain containing E3 ubiquitin protein ligase 4)
- SHISA5 (shisa family member 5)
- CCDC138 (coiled-coil domain containing 138)
- PALM2AKAP2 (PALM2 and AKAP2 fusion)
- TOP1 (DNA topoisomerase I)
- COL6A2 (collagen type VI alpha 2 chain)
- GOLGA4 (golgin A4)
- COL5A3 (collagen type V alpha 3 chain)
- MAML2 (mastermind like transcriptional coactivator 2)
- TGFBI (transforming growth factor beta induced)
- SH3RF3 (SH3 domain containing ring finger 3)
- SMYD3 (SET and MYND domain containing 3)
- HLA-E (major histocompatibility complex, class I, E)
- EPSTI1 (epithelial stromal interaction 1)
- SMAD3 (SMAD family member 3)
- ARPC2 (actin related protein 2/3 complex subunit 2)
- IFI16 (interferon gamma inducible protein 16)
- ZEB1 (zinc finger E-box binding homeobox 1)
- IGFBP5 (insulin like growth factor binding protein 5)
- NFATC2 (nuclear factor of activated T cells 2)
- APCDD1L (APC down-regulated 1 like)
- ACTG1 (actin gamma 1)
- ARL4C (ARF like GTPase 4C)
- NCOA3 (nuclear receptor coactivator 3)
- FNDC3A (fibronectin type III domain containing 3A)
- WWTR1 (WW domain containing transcription regulator 1)
- PDE10A (phosphodiesterase 10A)
- ITGA11 (integrin subunit alpha 11)
- HSP90B1 (heat shock protein 90 beta family member 1)
- LOX (lysyl oxidase)
- COL4A2 (collagen type IV alpha 2 chain)
- MBD5 (methyl-CpG binding domain protein 5)
- NCOA7 (nuclear receptor coactivator 7)
- SNAP25 (synaptosome associated protein 25)
- AFAP1 (actin filament associated protein 1)
- RBMS3 (RNA binding motif single stranded interacting protein 3)
- LOC102724023 (glutamine amidotransferase class 1 domain containing 3B)
- SEC31A (SEC31 homolog A, COPII component)
- LOXL2 (lysyl oxidase like 2)
- KPNA4 (karyopherin subunit alpha 4)
- KYNU (kynureninase)
- TPT1 (tumor protein, translationally-controlled 1)

Gene list: Pitavastatin (Calcium)_RPMI-7951
Pitavastatin (Calcium) perturbation in RPMI-7951 cell line (Tahoe Therapeutics)
